Organism: Homo sapiens
Source: Harmonizome dataset CMAP Signatures of Differentially Expressed Genes for Small Molecules
Set type: small molecule perturbation
Association: gene-small molecule associations by differential expression of gene following small molecule perturbation
Measurement: gene expression by microarray

Increased expression (99):
- ARHGEF7 (Rho guanine nucleotide exchange factor 7)
- TTF2 (transcription termination factor 2)
- CTNND2 (catenin delta 2)
- MBOAT7 (membrane bound acylglycerophosphatidylinositol O-acyltransferase MBOAT7)
- GMEB1 (glucocorticoid modulatory element binding protein 1)
- TSNAXIP1 (translin associated factor X interacting protein 1)
- SIK2 (salt inducible kinase 2)
- NKX3-1 (NK3 homeobox 1)
- DOK4 (docking protein 4)
- PLEKHM1 (pleckstrin homology and RUN domain containing M1)
- SLC24A3 (solute carrier family 24 member 3)
- CAVIN1 (caveolae associated protein 1)
- FOXA1 (forkhead box A1)
- MPDZ (multiple PDZ domain crumbs cell polarity complex component)
- LOC730101 (uncharacterized LOC730101)
- TTLL3 (tubulin tyrosine ligase like 3)
- F3 (coagulation factor III, tissue factor)
- IL4R (interleukin 4 receptor)
- VLDLR (very low density lipoprotein receptor)
- MAST4 (microtubule associated serine/threonine kinase family member 4)
- HPS1 (HPS1 biogenesis of lysosomal organelles complex 3 subunit 1)
- TOP6BL (TOP6B like initiator of meiotic double strand breaks)
- MC1R (melanocortin 1 receptor)
- GOSR2 (golgi SNAP receptor complex member 2)
- TESK2 (testis associated actin remodelling kinase 2)
- PIK3R2 (phosphoinositide-3-kinase regulatory subunit 2)
- MYBL1 (MYB proto-oncogene like 1)
- SUGP1 (SURP and G-patch domain containing 1)
- CA4 (carbonic anhydrase 4)
- ZNF573 (zinc finger protein 573)
- LRIG1 (leucine rich repeats and immunoglobulin like domains 1)
- USP22 (ubiquitin specific peptidase 22)
- KREMEN2 (kringle containing transmembrane protein 2)
- MGC12488
- PPIP5K1 (diphosphoinositol pentakisphosphate kinase 1)
- TSR1 (TSR1 ribosome maturation factor)
- MTERF1 (mitochondrial transcription termination factor 1)
- LPCAT3 (lysophosphatidylcholine acyltransferase 3)
- RPL10 (ribosomal protein L10)
- F8 (coagulation factor VIII)
- NDST2 (N-deacetylase and N-sulfotransferase 2)
- BAZ2A (bromodomain adjacent to zinc finger domain 2A)
- MAP3K1 (mitogen-activated protein kinase kinase kinase 1)
- PLTP (phospholipid transfer protein)
- MAPK8 (mitogen-activated protein kinase 8)
- TOP3A (DNA topoisomerase III alpha)
- SLC6A9 (solute carrier family 6 member 9)
- ZNF180 (zinc finger protein 180)
- BTN2A2 (butyrophilin subfamily 2 member A2)
- A4GALT (alpha 1,4-galactosyltransferase (P1PK blood group))
- RANBP3 (RAN binding protein 3)
- ZER1 (zyg-11 related cell cycle regulator)
- USB1 (U6 snRNA biogenesis phosphodiesterase 1)
- RBFOX1 (RNA binding fox-1 homolog 1)
- KDM5A (lysine demethylase 5A)
- SPTBN1 (spectrin beta, non-erythrocytic 1)
- CRIM1 (cysteine rich transmembrane BMP regulator 1)
- STS (steroid sulfatase)
- TMEM63A (transmembrane protein 63A)
- ALPK1 (alpha kinase 1)
- B3GNT3 (UDP-GlcNAc:betaGal beta-1,3-N-acetylglucosaminyltransferase 3)
- EGR3 (early growth response 3)
- USP20 (ubiquitin specific peptidase 20)
- EGFR (epidermal growth factor receptor)
- GBP2 (guanylate binding protein 2)
- PODXL2 (podocalyxin like 2)
- ST3GAL4 (ST3 beta-galactoside alpha-2,3-sialyltransferase 4)
- ZNF432 (zinc finger protein 432)
- AKAP17A (A-kinase anchoring protein 17A)
- AP1S2 (adaptor related protein complex 1 subunit sigma 2)
- COQ7 (coenzyme Q7, hydroxylase)
- MBTD1 (mbt domain containing 1)
- HTT (huntingtin)
- CASP1 (caspase 1)
- WIPI1 (WD repeat domain, phosphoinositide interacting 1)
- INKA2 (inka box actin regulator 2)
- SRC (SRC proto-oncogene, non-receptor tyrosine kinase)
- ADCY6 (adenylate cyclase 6)
- STK17B (serine/threonine kinase 17b)
- CEP72 (centrosomal protein 72)
- NF2 (NF2, moesin-ezrin-radixin like (MERLIN) tumor suppressor)
- EGR1 (early growth response 1)
- LOC644450
- GAR1 (GAR1 ribonucleoprotein)
- PCNX1 (pecanex 1)
- PPAN (peter pan homolog)
- CCHCR1 (coiled-coil alpha-helical rod protein 1)
- LMNA (lamin A/C)
- MATK (megakaryocyte-associated tyrosine kinase)
- DST (dystonin)
- CASP8 (caspase 8)
- RARA (retinoic acid receptor alpha)
- FAM114A2 (family with sequence similarity 114 member A2)
- MFGE8 (milk fat globule EGF and factor V/VIII domain containing)
- PLCB1 (phospholipase C beta 1)
- NPY1R (neuropeptide Y receptor Y1)
- DDX11 (DEAD/H-box helicase 11)
- TMCC1 (transmembrane and coiled-coil domain family 1)
- HDAC5 (histone deacetylase 5)

Decreased expression (99):
MAPKBP1, BACE1, PLCXD1, TMEM209, GTF2A1, SH2D4A, ARHGEF1, SMPDL3B, RAB8B, FERMT1, TPST2, ZNF318, SLCO4A1, LCP1, FZD4, RNF123, GRB7, RAB27B, FUZ, FPGS, PHC1, MMP9, REPS2, HLA-J, ST6GALNAC2,
ATP8B2, CBR4, IFT22, TRABD, RAB4B, H4C11, STIMATE, PRAF2, PLCB3, XAB2, MVD, EMSY, MINDY1, FAAP24, C1orf115, LRRC20, FGGY, CRBN, UBE2L6, CCDC85C, JUNB, BAK1, ZNF552, ADIRF, INCENP,
LIN7B, CTC1, CNNM4, HECTD4, SCUBE2, TNRC6B, ZNF516, KCTD20, S100A4, PNRC1, CLDN4, TMEM53, SYTL2, RNF126P1, GNA13, C1orf159, ZNF276, H4C4, DGCR11, TCTN1, MRPL44, NRGN, SREK1IP1, GCNT1, PGPEP1,
SLF2, METTL25B, CRYL1, ETAA1, FRS2, LINC00115, GALT, LMCD1, TFAP4, ERMAP, ENC1, APH1B, IPO8, DOCK1, MXD3, R3HCC1L, DYNC2I1, DHDDS, AP4M1, CTNNBIP1, CDK5RAP2, FBXL6, BBC3, QTRT1

Set: triprolidine-7408
